Organism: Homo sapiens
Source: CM4AI KOLF21J CRISPRi Gene Perturbation Atlas, Harmonizome

Up-regulated genes (238):
TMCO5A, TRIM24, MRC1, CTSS, FATE1, HIGD1C, AKR7L, CBFA2T3, KYNU, TMEM38A, ERVV-2, CYS1, PTH, RTL5, SLC46A3, INSYN2B, CCN6, GTF3C6, ODAD1, CHRNA6, YPEL4, KCNU1, GOLGA6B, TMEM35B, MAN1A1,
GALP, FAM186B, KCNA1, LRRC40, HCRT, ZNF823, AKR1C2, EMSY, IFNGR1, IL23R, SIAH3, ZBTB26, CCDC102A, KCNAB1, IRF6, CST9, ROPN1B, MOG, C4orf46, PPIG, ALLC, BRMS1L, SLC17A9, PIP5KL1, CBLN2,
AMPD1, NOTCH4, ARPC5, GOLGA8K, TDRD9, FANK1, LOC107986837, SUSD2, SIM2, RHOJ, ERMN, ZFP28, FYRD1, S100A14, NBPF15, STARD6, MEGF11, ZSCAN10, ZIC5, LAIR1, LEFTY1, BATF2, TPH1, ANAPC5, SDHAF2,
POU2AF1, WFDC10A, KPNA6, CHRNG, PPP1R16B, CYFIP1, USP26, RAP1GAP, MFAP4, TSGA13, NOTO, ERC2, GLT6D1, CD34, ATP5MGL, SLC52A1, SYCP1, LMOD3, LRRC63, FGF23, OR2AG2, DPYSL2, PCDHB10, UCP1, CCNO,
IARS1, CAMSAP3, FAM167A, SPDYE8, PLCD4, SLC28A2, NOTCH2NLR, C2CD4D, TMSB10, NETO2, ADRB2, MAFK, GSG1L2, SOAT1, LDAH, GPR150, GP1BB, C19orf67, C4orf51, IHO1, TMC8, DMRTC1B, SPAG8, COL11A1, RAB36,
MAP3K4, HLA-F, CACNA1S, MISP, MAGEB1, GUCY1A1, MASP2, VIT, CPT1B, SELL, KLB, IDO2, LASP1NB, LRRN4CL, NWD2, SLC39A5, CPLX4, ANKS4B, GBP6, EPPIN, AQP6, PPP5C, ORC2, STK38, CLEC5A,
MORN5, PDE9A, PTK6, NOG, DLX3, TGM5, IGFBP4, ACSL5, MAG, TWIST1, LMNTD1, RNASE6, RMI1, C2orf78, COL5A1, CSAG2, ANO3, SLC38A3, GREB1, CHCHD1, RANBP6, APBB2, DDN, PTPRA, ANGPTL5,
SP100, GPR75, SPATA22, GPAT2, SQOR, C18orf63, BSX, ALX1, UGT2A1, MTHFSD, HCN2, SERTM2, CEACAM8, BBLN, COL14A1, SYTL5, GPR83, HTD2, EDN1, ARSA, ARHGAP18, PIK3R6, PRRT1B, RS1, TMEM11,
TRPM2, CNTFR, HMGCL, PHKA1, PIGZ, GBP4, ADAM29, VPREB3, FERMT3, ZBBX, IP6K3, NUTM2A, PNPLA1, ADORA1, ZNF175, SPATA4, CLCC1, GZMM, LILRB3, GARIN2, OR1L8, DDC, PLCZ1, FOXO6, CES3,
AGBL4, NOTUM, GTF2H3, GJA5, LRCH3, ERVV-1, SMLR1, MYBPHL, NADK2, C16orf54, TMPRSS2, PDE7B, CNIH4

Silenced gene: ARL8A
